Organism: Rattus norvegicus
Source: Enrichr library DrugMatrix
Set type: genes differentially expressed in rat or human cells and tissues after a compound
Resource: https://ntp.niehs.nih.gov/drugmatrix/

Up-regulated or higher (348):
Abcb6, Acaa1b, Acaa2, Acadl, Acads, Acadvl, Acat1, Acp2, Acp5, Adh1c, Adtrp, Agrn, Aif1, Akr1b1, Alad, Alb, Ankrd13c, Anxa1, Apoa1, Apoa2, Apoc1, Apoe, Arl1, Asb8, Atp5f1c,
Atp5mf, Atp5po, Atp6v1f, Atraid, Babam2, Bckdhb, Bdh2, Bex3, Bola1, Bri3, Bud31, Bzw2, C13h1orf116, C1qa, C1qb, C1qc, C5h1orf210, Calml4, Capg, Carhsp1, Ccl6, Cdc50a, Cdhr5, Cdipt, Cebpd,
Chchd4, Churc1, Cib1, Cinp, Clcnka, Clns1a, Clu, Cmbl, Cmc1, Cnn3, Cog2, Comtd1, Cope, Cops4, Coq3, Coq7, Cox14, Cox19, Cp, Cr1l, Ctsf, Ctsh, Ctsl, Cyp2c6, Cyp2e1,
Dao, Dcn, Decr1, Dennd6a, Diaph1, Dnajc15, Dnlz, Dph3, Dusp11, Eci3, Eef1b2, Ehhadh, Eif2s1, Eif2s2, Eif3g, Eif3h, Eif4a1, Ephx2, Erlin1, Etf1, Etfb, Exosc4, Ezr, Fabp1, Fahd2a,
Fam98a, Fbxw5, Fcgrt, Fgf9, Fibp, Flna, Fmc1, Fn3k, Ftcd, Fuca1, Fxyd2, Gchfr, Gda, Ggh, Glyatl2, Glycam1, Gmfg, Gnmt, Gpx2, Gpx3, Grpel1, Gsta2, Gstp1, Haao, Hadh,
Hccs, Hddc2, Hnrnpm, Hp, Hsd17b10, Hspa8, Immt, Irak1, Irf7, Itm2c, Itpa, Jak3, Jtb, Kdelr2, Khk, Kmo, Lamp1, Lamtor2, Lcn2, Ldha, Ldhal1, Ldhd, Lgals3, Lmbrd1, Lrrc42,
Ltap1, Mcrip2, Mdh2, Mgmt, Mgp, Mgst1, Mif, Mmp14, Mrpl16, Mrpl21, Mrpl27, Mrpl28, Mrpl30, Mrpl43, Mrpl9, Mrps30, Mrps33, Mrps35, Mrps7, Mtarc2, Mterf4, Naxd, Naxe, Ncbp1, Ndufa3,
Ndufa5, Ndufb11, Ndufb2, Ndufb7, Ndufb8, Nedd8, Nfib, Nme2, Nme3, Nob1, Nomo1, Nop53, Npc2, Nsa2, Nsmce1, Ntmt1, Nudt16l1, Nufip1, Nupr1, Oas1k, Oplah, Orm1, Osgin1, Papss2, Paxx,
Pbld1, Pccb, Pck1, Pcolce, Pdcd2, Pdcd6ip, Pdrg1, Pet100, Pfdn1, Pfdn5, Pgam1, Pgcka1, Plin3, Pmvk, Polr2f, Pop5, Ppcs, Ppie, Ppp1r1a, Prodh1, Psat1, Psma4, Psma5, Psmb3, Psmb4,
Psmb7, Psmc1, Psmc2, Psmd12, Psme1, Psme2, Ptcd3, Ptpn6, Pttg1ip, Purb, Pxmp2, Rab17, Rack1, Ralb, Rarres2, Rbis, Rbm10, Rbp1, Ren, Rexo2, RGD1561181, RGD1564906, RGD1565157, Rhcg, Rilpl2,
Rnaset2, Rnf128, Rnf19a, Rnpep, Rpl10, Rpl10a, Rpl12, Rpl21, Rpl23, Rpl29, Rpl32, Rpl35a, Rpl39, Rpl6, Rps10, Rps11, Rps15, Rps17, Rps19, Rps20, Rps3a, Rps5, Rps6, Rps6kl1, Rps7-ps20,
Rps8, Rpsa, Rrp1, Rsrc2, S100a13, S100a16, S100a4, S100a9, Sar1b, Scnm1, Sdf4, Selenoh, Selenow, Serpina10, Sertad1, Slc22a1, Slc22a12, Slc22a18, Slc22a7, Slc25a4, Slc7a12, Snrnp27, Sod1, Son, Spp1,
Spp2, Sptlc1, St3gal6, Stn1, Stx5, Sub1, Sult1a1, Sult1e1, Tagln2, Tbca, Tgoln2, Thap3, Timp2, Tmed10, Tmed7, Tmed9, Tmem147, Tmem176a, Tmem218, Tmem252, Tmem256, Tmem50a, Tmem82, Tpd52l2, Tpm2,
Trappc6a, Tsc22d4, Ttc1, Tyrobp, Ubl3, Ubxn6, Uck1, Upb1, Uqcc2, Uqcrh, Urod, Use1, Usp3, Vegfa, Vim, Vnn1, Washc3, Wdr11, Wfdc2, Xylb, Yipf1, Yipf5, Yrdc

Down-regulated or lower (252):
Dusp7, Ndrg1, Maf, Banf1, Prph, Ptdss1, H1f0, Mrps5, Ddx6, Serp1, Cfl1, Copa, Cstb, Slc17a5, Igfbp5, Adss2, Srsf5, Rnf10, Ciapin1, Wbp2, Thnsl2, Egln1, Ces1c, Slc22a2, Nit1,
Golga7, Taldo1, Aadat, Grhpr, Cndp1, Maf1, Rmnd5a, Marchf6, Cryz, Pabir1, P4hb, Mtch2, Cth, Snw1, Psmd4, Slc25a10, Nlgn2, Furin, Dio1, Prodh2, Nudt4, Atp5mc2, Hcfc1r1, Pcbp1, Echs1,
Acta2, Pecr, Smagp, Ivns1abp, Pklr, Btg2, Bckdk, Slc25a3, Selenop, Smad5, Hnrnpk, Acadm, G6pc1, Mbd3, Atp5mc1, Degs1, Nedd4, Fbp1, Sert1, Plekha1, Pmm2, Slc7a7, Btf3, Clp1, Fbln5,
Tpt1, Coa5, Cdc42, Fahd1, Lamtor1, Rida, Hoga1, Pah, Gdi2, Tff3, Scoc, Mrfap1, Agxt2, Sdcbp, Ethe1, Gclc, Sptbn1, Nid2, Hibadh, Crym, Gnb1, Atp5f1a, Txn1, Rbpms2, Col4a5,
Hspa5, LOC302085, Prelid1, Tspan3, Lrp2, Manba, Lamp2, Slc37a4, Slc6a8, Hao2, Tubb4b, Sc5d, Ppp1cc, Sypl1, Atad3a, RT1-Da, Thada, Mcee, Uso1, Mpc1, Rab11b, Fads1, Cxcl12, Igsf11, Perp,
Fmo1, Canx, Cox5a, Galnt11, Idh3g, Copz1, LOC685548, Msrb1, Pyroxd2, Vps29, Acsm2, Ctdsp1, Slc38a2, Dhtkd1, Calb1, Atp1b3, Tpcn1, Ccdc47, Pts, Anpep, Psph, Mccc1, Ccni, Kifc1, Lrpap1,
Hipk1, Gadd45a, Aspa, Fbxw11, Kcna2, Nptxr, Cycs, Kgd4, Asic3, Slc3a1, Ak3, Psma1, Dek, Atp6v1c1, Rnf5, Ppp2r1b, Tpm4, Rab29, Nrep, Col6a3, Glmp, Rere, Ddc, Cmpk1, Cpeb4,
Iah1, Vdac2, RGD1565889, Slc27a2, Sdhb, Egf, Ctbp1, Higd2a, Mag, HIST1H4B, Prkra, Dram2, Slc7a9, G0s2, Pacc1, Tacr1, Glb1, Cxxc5, Abhd14b, Glod5, Slco1a1, Anp32e, Tsc22d1, Nherf1, Jun,
Gstt3, Park7, Araf, Sumo3, Ndufb10, Dcxr, Atp6ap2, Akr1a1, Sostdc1, Sparc, Gsta3, Rraga, Arf4, Cisd1, Bkgd, Papss1, Atp6v1a, Kiaa1191, Mgat3, Glul, Fmo3, Tjp1, Acy1, Msmo1, Hspe1,
Cltrn, Ltbp4, Atp5mc3, Snx3, Gatm, Prdx1, Hsbp1, Pgrmc1, Sdhd, Ppp2ca, Crtap, Hsd11b2, Hnmt, LOC690109, Cd63, Cyb5a, C18h18orf32, Adi1, Fth1, Hand1, Atp5pb, Lactb2, Rhot1, Amfr, Hadhb,
Pgk1, Epcam

Gene set: Nabumetone-2500 mg/kg in Corn Oil-Rat-Kidney-3d
